Organism: Homo sapiens
Source: Harmonizome dataset Tahoe Therapeutics Tahoe 100M Perturbation Atlas
Set type: drug perturbation
Association: gene-drug perturbation associations by differential expression of gene following drug perturbation
Measurement: gene expression by RNA-seq

Increased expression (100):
- TOP2A (DNA topoisomerase II alpha)
- NPM1 (nucleophosmin 1)
- HSP90AA1 (heat shock protein 90 alpha family class A member 1)
- AHNAK (AHNAK nucleoprotein)
- CENPF (centromere protein F)
- HNRNPU (heterogeneous nuclear ribonucleoprotein U)
- SREK1 (splicing regulatory glutamic acid and lysine rich protein 1)
- RBM39 (RNA binding motif protein 39)
- LDHA (lactate dehydrogenase A)
- KIF5B (kinesin family member 5B)
- HNRNPA2B1 (heterogeneous nuclear ribonucleoprotein A2/B1)
- YAP1 (Yes1 associated transcriptional regulator)
- ERRFI1 (ERBB receptor feedback inhibitor 1)
- HSP90AB1 (heat shock protein 90 alpha family class B member 1)
- ITGB1 (integrin subunit beta 1)
- MYH9 (myosin heavy chain 9)
- WAC (WW domain containing adaptor with coiled-coil)
- SPTBN1 (spectrin beta, non-erythrocytic 1)
- ANXA2 (annexin A2)
- JMJD1C (jumonji domain containing 1C)
- PCBP2 (poly(rC) binding protein 2)
- WNK1 (WNK lysine deficient protein kinase 1)
- HNRNPA1 (heterogeneous nuclear ribonucleoprotein A1)
- CKAP5 (cytoskeleton associated protein 5)
- PPP6R3 (protein phosphatase 6 regulatory subunit 3)
- BCLAF1 (BCL2 associated transcription factor 1)
- CAPRIN2 (caprin family member 2)
- TOP2B (DNA topoisomerase II beta)
- BASP1 (brain abundant membrane attached signal protein 1)
- RPL4 (ribosomal protein L4)
- MKI67 (marker of proliferation Ki-67)
- XPO1 (exportin 1)
- NR1D2 (nuclear receptor subfamily 1 group D member 2)
- ANXA1 (annexin A1)
- PPFIBP1 (PPFIB scaffold protein 1)
- HMMR (hyaluronan mediated motility receptor)
- DYNC1H1 (dynein cytoplasmic 1 heavy chain 1)
- HNRNPC (heterogeneous nuclear ribonucleoprotein C)
- FMNL2 (formin like 2)
- ATP13A3 (ATPase 13A3)
- PRPF40A (pre-mRNA processing factor 40A)
- TRA2A (transformer 2 alpha homolog)
- AKAP12 (A-kinase anchoring protein 12)
- ADAM17 (ADAM metallopeptidase domain 17)
- IPO7 (importin 7)
- GOLGA4 (golgin A4)
- SPTAN1 (spectrin alpha, non-erythrocytic 1)
- NAMPT (nicotinamide phosphoribosyltransferase)
- SYNE2 (spectrin repeat containing nuclear envelope protein 2)
- ZBTB38 (zinc finger and BTB domain containing 38)
- GOLIM4 (golgi integral membrane protein 4)
- EIF4G2 (eukaryotic translation initiation factor 4 gamma 2)
- HUWE1 (HECT, UBA and WWE domain containing E3 ubiquitin protein ligase 1)
- UBE2O (ubiquitin conjugating enzyme E2 O)
- PDE4D (phosphodiesterase 4D)
- SET (SET nuclear proto-oncogene)
- CNTRL (centriolin)
- DEK (DEK proto-oncogene)
- HSPA8 (heat shock protein family A (Hsp70) member 8)
- SEC23A (SEC23 homolog A, COPII component)
- HELZ (helicase with zinc finger)
- KIF4A (kinesin family member 4A)
- SNRNP200 (small nuclear ribonucleoprotein U5 subunit 200)
- PDE10A (phosphodiesterase 10A)
- KTN1 (kinectin 1)
- BAZ1B (bromodomain adjacent to zinc finger domain 1B)
- SFPQ (splicing factor proline and glutamine rich)
- PRELID2 (PRELI domain containing 2)
- HMGB2 (high mobility group box 2)
- CTNNB1 (catenin beta 1)
- APLP2 (amyloid beta precursor like protein 2)
- ZNF292 (zinc finger protein 292)
- RANBP2 (RAN binding protein 2)
- TLN1 (talin 1)
- RAD21 (RAD21 cohesin complex component)
- EIF2AK3 (eukaryotic translation initiation factor 2 alpha kinase 3)
- PABPC1 (poly(A) binding protein cytoplasmic 1)
- CSDE1 (cold shock domain containing E1)
- CHD1 (chromodomain helicase DNA binding protein 1)
- MYOF (myoferlin)
- POTEF (POTE ankyrin domain family member F)
- CRIM1 (cysteine rich transmembrane BMP regulator 1)
- SCAF8 (SR-related CTD associated factor 8)
- SCFD1 (sec1 family domain containing 1)
- TPX2 (TPX2 microtubule nucleation factor)
- CAPRIN1 (cell cycle associated protein 1)
- CLINT1 (clathrin interactor 1)
- LNPK (lunapark, ER junction formation factor)
- SLC20A1 (solute carrier family 20 member 1)
- SCAF11 (SR-related CTD associated factor 11)
- PPP1R15A (protein phosphatase 1 regulatory subunit 15A)
- CEP250 (centrosomal protein 250)
- ZC3H13 (zinc finger CCCH-type containing 13)
- PSMD14 (proteasome 26S subunit, non-ATPase 14)
- ZNF148 (zinc finger protein 148)
- FAM13A (family with sequence similarity 13 member A)
- AGTPBP1 (ATP/GTP binding carboxypeptidase 1)
- EGLN1 (egl-9 family hypoxia inducible factor 1)
- PTTG1 (PTTG1 regulator of sister chromatid separation, securin)
- SNAPC1 (small nuclear RNA activating complex polypeptide 1)

Decreased expression (100):
- GAPDH (glyceraldehyde-3-phosphate dehydrogenase)
- TMSB10 (thymosin beta 10)
- ZC3HAV1 (zinc finger CCCH-type containing, antiviral 1)
- IGFBP3 (insulin like growth factor binding protein 3)
- FNDC3B (fibronectin type III domain containing 3B)
- VIM (vimentin)
- IGF2 (insulin like growth factor 2)
- TPT1 (tumor protein, translationally-controlled 1)
- ZBTB20 (zinc finger and BTB domain containing 20)
- DPYD (dihydropyrimidine dehydrogenase)
- CD44 (CD44 molecule (IN blood group))
- PTMA (prothymosin alpha)
- HMGA2 (high mobility group AT-hook 2)
- PRKCA (protein kinase C alpha)
- ERC2 (ELKS/RAB6-interacting/CAST family member 2)
- DENND5B (DENN domain containing 5B)
- RPL35A (ribosomal protein L35a)
- PBX3 (PBX homeobox 3)
- LRCH3 (leucine rich repeats and calponin homology domain containing 3)
- PRSS23 (serine protease 23)
- HERC4 (HECT and RLD domain containing E3 ubiquitin protein ligase 4)
- SLC25A37 (solute carrier family 25 member 37)
- SEMA3A (semaphorin 3A)
- NALCN (sodium leak channel, non-selective)
- ATG7 (autophagy related 7)
- RUNX1 (RUNX family transcription factor 1)
- ARPC2 (actin related protein 2/3 complex subunit 2)
- RIGI (RNA sensor RIG-I)
- FMN1 (formin 1)
- SLC38A2 (solute carrier family 38 member 2)
- AGAP1 (ArfGAP with GTPase domain, ankyrin repeat and PH domain 1)
- SVIL (supervillin)
- RPLP1 (ribosomal protein lateral stalk subunit P1)
- TRIM56 (tripartite motif containing 56)
- PITPNC1 (phosphatidylinositol transfer protein cytoplasmic 1)
- RAI14 (retinoic acid induced 14)
- MTHFD1L (methylenetetrahydrofolate dehydrogenase (NADP+ dependent) 1 like)
- SERPINE2 (serpin family E member 2)
- FTL (ferritin light chain)
- SH3KBP1 (SH3 domain containing kinase binding protein 1)
- RERE (arginine-glutamic acid dipeptide repeats)
- H3-3B (H3.3 histone B)
- TUBA1B (tubulin alpha 1b)
- TRPC4AP (transient receptor potential cation channel subfamily C member 4 associated protein)
- DST (dystonin)
- PTK2 (protein tyrosine kinase 2)
- PRH1 (proline rich protein HaeIII subfamily 1)
- GNAS (GNAS complex locus)
- TRIO (trio Rho guanine nucleotide exchange factor)
- ETV6 (ETS variant transcription factor 6)
- KCNMA1 (potassium calcium-activated channel subfamily M alpha 1)
- SPOCK1 (SPARC (osteonectin), cwcv and kazal like domains proteoglycan 1)
- APBB2 (amyloid beta precursor protein binding family B member 2)
- EIF1 (eukaryotic translation initiation factor 1)
- IFITM3 (interferon induced transmembrane protein 3)
- MYADM (myeloid associated differentiation marker)
- ZC3H12B (zinc finger CCCH-type containing 12B)
- MT2A (metallothionein 2A)
- IMMP2L (inner mitochondrial membrane peptidase subunit 2)
- SERPINE1 (serpin family E member 1)
- RPL38 (ribosomal protein L38)
- RPL26 (ribosomal protein L26)
- PHLDB2 (pleckstrin homology like domain family B member 2)
- MAP3K5 (mitogen-activated protein kinase kinase kinase 5)
- DCBLD2 (discoidin, CUB and LCCL domain containing 2)
- IRF2BP2 (interferon regulatory factor 2 binding protein 2)
- BICD1 (BICD cargo adaptor 1)
- EGFR (epidermal growth factor receptor)
- CALM1 (calmodulin 1)
- SH3D19 (SH3 domain containing 19)
- ASH1L (ASH1 like histone lysine methyltransferase)
- SBF2 (SET binding factor 2)
- CD55 (CD55 molecule (Cromer blood group))
- USP34 (ubiquitin specific peptidase 34)
- ATM (ATM serine/threonine kinase)
- PODXL (podocalyxin like)
- TEAD1 (TEA domain transcription factor 1)
- NEDD4 (NEDD4 E3 ubiquitin protein ligase)
- ITGA2 (integrin subunit alpha 2)
- SLC35F3 (solute carrier family 35 member F3)
- SATB2 (SATB homeobox 2)
- CRK (CRK proto-oncogene, adaptor protein)
- AP3B1 (adaptor related protein complex 3 subunit beta 1)
- HMGA1 (high mobility group AT-hook 1)
- BRIP1 (BRCA1 interacting DNA helicase 1)
- TAS2R14 (taste 2 receptor member 14)
- CCNH (cyclin H)
- ZBTB43 (zinc finger and BTB domain containing 43)
- NUP214 (nucleoporin 214)
- MAP4 (microtubule associated protein 4)
- MKLN1 (muskelin 1)
- HLA-C (major histocompatibility complex, class I, C)
- MAP2K5 (mitogen-activated protein kinase kinase 5)
- LOC112694756 (uncharaterized LOC112694756)
- TRPC1 (transient receptor potential cation channel subfamily C member 1)
- MAP3K2 (mitogen-activated protein kinase kinase kinase 2)
- ANKRD28 (ankyrin repeat domain 28)
- CDK12 (cyclin dependent kinase 12)
- RPS14 (ribosomal protein S14)
- UFM1 (ubiquitin fold modifier 1)

Gene set: Mifepristone_SW 1271
Mifepristone perturbation in SW 1271 cell line (Tahoe Therapeutics)
